Set: Nimesulide_NCI-H596
Species: Homo sapiens
Database: Harmonizome dataset Tahoe Therapeutics Tahoe 100M Perturbation Atlas
Description: Nimesulide perturbation in NCI-H596 cell line (Tahoe Therapeutics)
Set type: drug perturbation
Association: gene-drug perturbation associations by differential expression of gene following drug perturbation
Measurement: gene expression by RNA-seq

Increased expression (84):
PTK2, RPS6, CD55, PABPC1, GOLGA4, FTH1, NKD1, GPC6, ROBO1, ACTG1, SFTPA2, BIRC6, ZNF292, RPLP1, P4HB, EGFR, HSP90B1, RPS3, USP34, PTPN12, RPS23, AGAP1, ITGA6, RPL35A, DSCAM,
MYH9, PDE4D, TNS3, UBR5, YWHAZ, CCNI, FAM13A, ZBTB20, MACF1, RALGAPA2, ROBO2, EIF1, RBPJ, ASPH, ZFAND3, PTMA, ESYT2, PGK1, RBM39, MYO1E, MMAB, RPS21, KTN1, FNDC3A, ADAMTS6,
JMJD1C, SPAG9, LRRFIP1, ARID1B, HELZ, EEF2, KANSL1, ERRFI1, FN1, TM4SF1, NFAT5, RPL12, TIMP3, CNOT2, OGA, LPP, IMMP2L, LMO7, MED13, AKAP13, HSP90AB1, SERPINE1, ASH1L, ITGB1, AKAP12,
FLNB, SCD, HNRNPU, FNDC3B, GCC2, FTL, SEC31A, PDLIM5, KMT2C

Decreased expression (73):
- TRIO (trio Rho guanine nucleotide exchange factor)
- EXT1 (exostosin glycosyltransferase 1)
- HMGA2 (high mobility group AT-hook 2)
- MT2A (metallothionein 2A)
- IGFBP3 (insulin like growth factor binding protein 3)
- CXCL8 (C-X-C motif chemokine ligand 8)
- RPL23 (ribosomal protein L23)
- SIPA1L3 (signal induced proliferation associated 1 like 3)
- HSPA5 (heat shock protein family A (Hsp70) member 5)
- RPS12 (ribosomal protein S12)
- IGF2 (insulin like growth factor 2)
- STC1 (stanniocalcin 1)
- EFNA5 (ephrin A5)
- NALF1 (NALCN channel auxiliary factor 1)
- NAV2 (neuron navigator 2)
- ERGIC1 (endoplasmic reticulum-golgi intermediate compartment 1)
- GAPDH (glyceraldehyde-3-phosphate dehydrogenase)
- RABGEF1 (RAB guanine nucleotide exchange factor 1)
- ZCCHC7 (zinc finger CCHC-type containing 7)
- MCL1 (MCL1 apoptosis regulator, BCL2 family member)
- TPT1 (tumor protein, translationally-controlled 1)
- PDE10A (phosphodiesterase 10A)
- NDRG1 (N-myc downstream regulated 1)
- PLOD2 (procollagen-lysine,2-oxoglutarate 5-dioxygenase 2)
- LAMB3 (laminin subunit beta 3)
- LOC112694756 (uncharaterized LOC112694756)
- RAB2A (RAB2A, member RAS oncogene family)
- B2M (beta-2-microglobulin)
- SMYD3 (SET and MYND domain containing 3)
- ENO1 (enolase 1)
- TMSB10 (thymosin beta 10)
- N4BP2L2 (NEDD4 binding protein 2 like 2)
- RPS25 (ribosomal protein S25)
- SAMD4A (sterile alpha motif domain containing 4A)
- RPL37A (ribosomal protein L37a)
- CDH13 (cadherin 13)
- VIM (vimentin)
- DCBLD2 (discoidin, CUB and LCCL domain containing 2)
- PRKCA (protein kinase C alpha)
- HNRNPC (heterogeneous nuclear ribonucleoprotein C)
- PSD3 (pleckstrin and Sec7 domain containing 3)
- RPLP2 (ribosomal protein lateral stalk subunit P2)
- VCL (vinculin)
- PARD3 (par-3 family cell polarity regulator)
- CANX (calnexin)
- WSB1 (WD repeat and SOCS box containing 1)
- MYOF (myoferlin)
- GBE1 (1,4-alpha-glucan branching enzyme 1)
- ARHGAP26 (Rho GTPase activating protein 26)
- RICTOR (RPTOR independent companion of MTOR complex 2)
- HSP90AA1 (heat shock protein 90 alpha family class A member 1)
- IGF2BP2 (insulin like growth factor 2 mRNA binding protein 2)
- LDHA (lactate dehydrogenase A)
- MAP4K4 (mitogen-activated protein kinase kinase kinase kinase 4)
- ERO1A (endoplasmic reticulum oxidoreductase 1 alpha)
- RPS8 (ribosomal protein S8)
- RUNX1 (RUNX family transcription factor 1)
- CTNNA1 (catenin alpha 1)
- KCNMA1 (potassium calcium-activated channel subfamily M alpha 1)
- ANXA2 (annexin A2)
- DIAPH2 (diaphanous related formin 2)
- ELL2 (elongation factor for RNA polymerase II 2)
- HNRNPA2B1 (heterogeneous nuclear ribonucleoprotein A2/B1)
- TPM4 (tropomyosin 4)
- RPS19 (ribosomal protein S19)
- NAMPT (nicotinamide phosphoribosyltransferase)
- PKM (pyruvate kinase M1/2)
- DST (dystonin)
- NAP1L1 (nucleosome assembly protein 1 like 1)
- RPL34 (ribosomal protein L34)
- ATXN1 (ataxin 1)
- RPL19 (ribosomal protein L19)
- P4HA1 (prolyl 4-hydroxylase subunit alpha 1)
